Organism: Mus musculus
Source: Enrichr library Gene Perturbations from GEO
Set type: genes differentially expressed after knockdown, knockout, mutation or overexpression of the named gene
Resource: http://www.ncbi.nlm.nih.gov/geo/

Up-regulated or higher (247):
1600029O15Rik, 1700031F05Rik, 1700091H14Rik, 2410024N13Rik, 4930466F19Rik, 4930555G01Rik, 5031410I06Rik, A130014H13Rik, Acnat2, AF357355, B230354O11Rik, B3galt1, BB287469, BC049692, BC061237, BC080696, Btbd35f12, Btbd35f2, Btbd35f5, C87414, Ceacam9, Cphx1, Cyp3a11, Cyp3a16, Cyp3a44,
Cyp4a10, Cyp4a12a, D130046C19Rik, Dbpht2, Defb14, Dnajc5b, Eif1a, Eif1ad4, Eif1ad6, Eif1ad7, Fbxw22, Fnd3c2, G530011O06Rik, Gfral, Gm10340, Gm10375, Gm10406, Gm10409, Gm10413, Gm10670, Gm14632, Gm14819, Gm15085, Gm1527, Gm16367,
Gm16405, Gm20747, Gm20806, Gm20809, Gm20815, Gm20831, Gm20852, Gm20854, Gm20865, Gm20917, Gm2237, Gm2888, Gm2897, Gm3002, Gm3020, Gm3173, Gm3373, Gm3500, Gm3558, Gm3636, Gm3696, Gm4297, Gm5458, Gm5591, Gm5622,
Gm5796, Gm7609, Gm8050, Gm8159, Gm8267, Gm9911, GMCL1L, Gsta1, Gsta5, Hspa1b, Jun, Khdc1a, Klk1b24, Klk1b7-ps, Klra5, Krtap6-7, Lgalsl2, LOC100048884, LOC102635190, Ly6i, Mael, Mia2, Mid1, Mir680-1, Mir680-2,
Mup2, Mup4, Mup5, Mup6, Mup7, Neto2, Obox2, Obox3, Obox5, Obox7, OLFR13, Olfr197, Olfr900, Or10ak9, Or10al4, Or10g1, Or11h6, Or13a26, Or14j3, Or1ad8, Or1e22, Or1e26, Or1e31, Or1f12, Or1o3,
Or2ag2, Or2av9, Or2t46, Or2t49, Or2w1, Or2y11, Or4a27, Or4b12, Or4f7, Or4k15b, Or4k36, Or4k52, Or51g1, Or51i2, Or51q1, Or52s1, Or5af2, Or5ak20, Or5b106, Or5b109, Or5b117, Or5d40, Or5d43, Or5g23, Or5p56,
Or5p6, Or5p61, Or5p64, Or5p70, Or5p73, Or5p78, Or6c202, Or6c203, Or6c204, Or6c208, Or6c211, Or6c216, Or8a1, Or8b53, Or8c16, Or8g17, Or8g27, Or8g32, Potefam3a, Pramel48, Pramel50, Pramel52-ps, Pramel55, Prl2c3, Prl3d3,
Psg28, Ptx3, Rbbp6, Rian, Rnu2-10, Rpl13a, Septin14, Mup1, Slc30a8, Sly, Smok2a, Snora31, Snora41, Snora70, Snord115, Snord116, Snord16a, Snord22, Snord33, Snord35a, Snord61, Snord73a, Snord96a, Speer1m, Speer3,
Speer4a1, Speer4d, Speer4f1, Speer8-ps1, Spin2j, Srsy, Ssty1, Ssty2, Ssxb9, Tex50, Vaultrc5, Vmn1r-ps79, Vmn1r111, Vmn1r132, Vmn1r139, Vmn1r142, Vmn1r143, Vmn1r148, Vmn1r149, Vmn1r151, Vmn1r152, Vmn1r155, Vmn1r157, Vmn1r158, Vmn1r159,
Vmn1r165, Vmn1r198, Vmn1r2, Vmn1r246, Vmn1r42, Vmn1r93, Vmn2r22, Vmn2r30, Vmn2r33, Vmn2r34, Vmn2r35, Vmn2r37, Vmn2r42, Vmn2r43, Vmn2r48, Vmn2r51, Vmn2r86, Xlr3b, Xlr5a, Zfp980, Zfp997, Zfp998

Down-regulated or lower (353):
6330407A03Rik, 9930111J21Rik2, AB124611, Abra, Acp5, Adck1, Ahnak, Akap12, Alas2, Alox5, Alox5ap, Angptl1, Anxa1, Anxa2, Anxa3, Aoah, Apobec1, Arap2, Arhgap25, Arhgap32, Arhgap4, Arhgdib, Arhgef6, Atp1b1, Atp2a3,
Atp8b4, B3gnt5, B3gnt8, Bach2, Bank1, BC005685, BC094916, BC147527, Bcl2l1, Blk, Blnk, Bmpr1a, Bpgm, Bst1, Btg2, C3, C5ar1, Camk2d, Camp, Capn2, Capsl, Card6, Casp1, Cav2, Ccl6,
Ccr2, Cd19, Cd2, Cd34, Cd38, Cd3d, Cd52, Cd53, Cd72, Cd79a, Cd79b, Cd93, Cdc25b, Ceacam1, Ceacam2, Cecr2, Celf2, Cers6, Chi3l1, Chil3, Chil5, Chst7, Ckap4, Clec12a, Clec2i,
Clec4d, Clec5a, Clec9a, Cmah, Coro1a, Coro2a, Cpeb4, Cpm, Cpne3, Csf2rb, Cstdc4, Ctsg, Ctsh, Ctss, Cxcr2, Cybb, Cyp2r1, Cyria, Cytip, Cyth4, D130062J21Rik, Dcaf12, Dhrs7, Diaph2, Dleu2,
Dntt, Dock2, Dpp4, Ear1, Ebf1, Elmo1, Entpd1, Eps8, Eya1, F13a1, Fcer1a, Fcer1g, Fcgr3, Fcrla, Fhdc1, Fli1, Flt3, Fmnl1, Fn1, Fn3k, Fndc9, Foxp1, Fpr1, Fpr2, Fxyd5,
Gbp4, Gbp9, Gca, Gch1, Gm10759, Gm2a, Gm5431, Gng11, Gngt2, Gpcpd1, Gpr137b, Gpr171, Gpr65, Gria3, Grina, Gsap, Gvin-ps3, Gvin-ps6, Gvin4, H2-Aa, H2-Ab1, H2ac4, H2bc8, H4c11, H4c6,
Hbq1b, Hivep2, Hmgcll1, Hmgn3, Hoxa5, Hp, Hpse, Hsd11b1, Id2, Ifi203, Ifi209, Ifitm1, Ifitm6, Ighv3-6, Igk-V1, Igk-V28, Igkv1-135, Igkv5-43, Igkv6-23, Iglc3, Igll1, Ikzf3, Il18rap, IL1F9, Il2ra,
Il6st, Il7r, Ipcef1, Iqgap1, Irag2, Irf4, Itgam, Itgav, Itpr2, Jdp2, Kbtbd13, Kcnj2, Kcnrg, Klhdc7a, Klhl6, Kmo, Laptm5, Lcn2, Lef1, Lgals1, Lilra6, Lilrb4a, Lilrb4b, Lpar6, Lpcat2,
Lsp1, Ltf, Ly9, Lyn, Lyst, Lyz2, Macroh2a2, Marcks, Mcemp1, Mcoln2, Mcpt8, Mctp2, Mef2c, Met, Mgst1, Mgst2, Midn, Milr1, Mir130a, Mir223, Mir99a, Mlf1, Mmp8, Mmp9, Mmrn1,
Mpeg1, Ms4a1, Ms4a4c, Ms4a6c, Psap, Myadm, Myl4, Myo1e, Myo1f, Ncf2, Ncoa4, Ndst1, Nedd9, Nfkb1, Ngp, Niban1, Nt5c3, Nucb2, Or1o4, Or2a57, Or4s2b, Or55b4, Or5ak22, Or5ak23, Otud1,
P2ry10b, Pafah1b3, Parp8, Pax5, Pecam1, Phxr4, Pik3ap1, Pik3c2a, Pira2, Plbd1, Plcg2, Plek, Plekha2, Ppm1k, Praf2, Pram1, Prb1b, Prkcb, Ptprc, Rag1, Rag2, Ralgps2, Rapgef5, Rcsd1, Rel,
Retnlg, Rgs2, Rin2, Rassf4, Rnase12, Rnd3, Rsad2, Rsph9, S100a4, S100a6, S100a8, S100a9, Satb1, Cd36, Scd2, Sell, Sla, Serpinb1a, Sh2d1b1, Siglecg, Sirpa, Slamf6, Slamf7, Slc15a2, Gda, Slc25a37,
Slc30a4, Slc38a6, Slc4a1, Slc9a7, Slfn1, Smim14, Snca, Snord3a, Soat1, Xdh, Spata13, Spib, Sptan1, Sptbn1, St6gal1, St8sia4, Sting1, Stk10, Syk, Tcp11l2, Tent5c, Thbd, Tlr13, Tmcc2, Tmem229b,
Tmem243, Tmem71, Tmsb4x, Lcp1, Tpm4, Tram2, Trem3, Trim10, Trp53inp1, Tstd2, Ttpa, Tyrobp, Ube2h, Ube2o, Unc93b1, Vim, Vmn2r99, Vpreb3, Wdfy2, Wdfy4, Wfdc17, Wfdc21, Wls, Xist, Xlr,
Xpo7, Ypel4

Gene list: HMGA2 OE mouse GSE24071 sample 2564
Study: GSE24071
